# GSE157894 1 V 3 CYSTINE HUMAN

Organism: Homo sapiens
Source: Enrichr library RummaGEO DrugPerturbations 2025
Set type: genes differentially expressed after treatment with a drug or compound
Resource: https://rummageo.com/

Up-regulated or higher (1385):
ABCA8, ABCB7, ABCD2, ABCD3, ABHD17C, ABRACL, ABTB3, ACAA2, ACACA, ACACB, ACADS, ACADSB, ACBD7, ACCS, ACIN1, ACLY, ACO1, ACOT11, ACOT13, ACOX2, ACP3, ACSF2, ACSL1, ACSL3, ACSL4,
ACSM3, ACTR5, ACTR8, ADAM10, ADAM11, ADAM22, ADAMTS15, ADAMTSL3, ADAR, ADCY6, ADD3, ADGRB2, ADGRD1, ADGRF1, ADIPOR2, ADM, ADORA1, ADRA2B, AFAP1L2, AGBL5, AGL, AGO1, AGPAT1, AHCY, AHDC1,
AIF1L, AKR7A2, ALAD, ALDH1B1, ALDH7A1, ALDH9A1, ALDOB, ALDOC, AMDHD2, AMOT, ANK1, ANKFY1, ANKMY2, ANKRD33B, ANKRD36C, ANKRD63, ANKRD9, ANKS1A, ANKS1B, ANP32E, ANXA6, AP1S1, AP1S3, APEH, APEX1,
APOBEC3B, APOBEC3C, AQP3, ARAP1, ARHGAP12, ARHGAP18, ARHGAP26, ARHGAP9, ARHGEF10, ARHGEF26, ARHGEF28, ARHGEF39, ARID5B, ARK2C, ARL3, ARL5A, ARMC8, ARMH4, ARRB1, ARSJ, ASB9, ASIC1, ASPM, ASXL1, ATAT1,
ATP11C, ATP1A3, ATP1B3, ATP23, ATP2A3, ATP5MC3, ATP8B3, AXIN2, B3GNT5, B4GALNT3, B4GAT1, BACE2, BAHD1, BCL6, BCL6B, BCO2, BCOR, BDH2, BDNF, BICC1, BLVRA, BMAL2, BMF, BMP4, BMPR1A,
BPHL, BPTF, BRAT1, BRD8, BRD9, BRIP1, BTBD2, BTN2A2, BTN3A1, BTN3A2, BTN3A3, BUB1B, C11orf91, C14orf132, C1D, C1orf105, C1orf115, C1orf21, C1QTNF9B, C1R, C2orf66, C2orf72, C3orf52, C6orf15, CA12,
CABLES2, CACHD1, CACNA2D2, CACNB3, CADM4, CALM1, CALM3, CALR, CALR3, CAMK2G, CAMK4, CAMSAP3, CAND2, CARHSP1, CASP2, CASP6, CASP8AP2, CATSPERQ, CBX2, CBX8, CCDC150, CCDC3, CCDC77, CCN3, CCNG1,
CCT8, CD109, CD164L2, CD24, CD276, CD40, CD47, CD59, CD63, CD81, CD83, CD9, CDC25C, CDC42, CDC42EP4, CDC5L, CDC7, CDH22, CDH24, CDHR3, CDK18, CDK2, CDK5RAP2, CELSR2, CEMIP2,
CENATAC, CENPC, CENPE, CENPF, CENPI, CEP152, CEP78, CERK, CETN2, CFAP119, CGAS, CGN, CGNL1, CHAD, CHD6, CHD8, CHDH, CHEK2, CHKA, CHORDC1, CHRD, CHRNA3, CHRNA5, CHST14, CIC,
CILP2, CKB, CKMT1A, CKMT1B, CLCN2, CLDN34, CLSTN1, CLTCL1, CNOT6, CNOT8, CNPY4, CNTNAP1, CNTNAP2, CNTRL, COMMD9, COPG2, CORO1A, COX16, COX6B1, COX7A2, COX7C, CPAP, CPM, CPNE2, CPNE3,
CPOX, CPSF6, CPT1C, CRABP2, CREBZF, CRIP2, CRISPLD2, CRLF1, CRTAP, CRYM, CRYZ, CRYZL1, CSPG5, CSRP2, CST3, CSTF1, CTDSPL, CTNNB1, CTR9, CTSA, CTSH, CTSV, CTTNBP2, CUL4B, CUTA,
CXADR, CXXC4, CYB5B, CYB5R3, CYB5R5, CYBC1, CYBRD1, CYP11A1, CYP1B1, CYP24A1, CYRIA, D2HGDH, DAB2, DAB2IP, DAG1, DAPK1, DAZAP2, DBI, DBNDD1, DBR1, DCAF6, DCAF7, DDB2, DDHD2, DDX23,
DDX39B, DDX60L, DEF6, DENND5B, DENND6B, DEPDC5, DEPDC7, DGLUCY, DHCR24, DHCR7, DHDDS, DHRS1, DHX15, DHX40, DHX9, DIDO1, DIPK1B, DIPK2A, DIRAS1, DIXDC1, DKK1, DLAT, DLGAP5, DMBX1, DNA2,
DNAH6, DNAJA1, DNAJB13, DNAJC22, DNASE1L1, DNER, DNM1, DOCK9, DPP4, DPY19L1, DPYS, DPYSL2, DPYSL3, DPYSL5, DSE, DSG2, DSPP, DST, DTX4, DUOX1, DUSP9, DYNLL1, DYRK2, DYRK3, ECI2,
EDA, EDRF1, EEF1D, EEIG2, EEPD1, EFCAB14, EFNA2, EFNA3, EGLN3, EHHADH, EHMT2, EIF2AK2, EIF4B, EIF4E1B, EIF4EBP2, ELF5, ELOVL3, ELOVL6, EME1, EML3, EMP2, ENO2, ENPP1, ENTPD2, ENTREP3,
EPB41L1, EPHB2, EPHB3, EPHB6, EPHX2, EPPK1, ERBB2, ERBB3, ERCC2, ERI1, ERVMER34-1, ESCO2, ESPL1, ESR2, EXTL2, F2R, F5, FAABTP, FAH, FAM107A, FAM110A, FAM111A, FAM111B, FAM117A, FAM117B,
FAM162A, FAM171A2, FAM20C, FAM228A, FANCA, FANCL, FARP1, FASN, FAT1, FAT4, FBLN1, FBLN5, FBN3, FBXL2, FBXO21, FBXO3, FBXO33, FBXO44, FBXO9, FCHO1, FDFT1, FDPS, FDXR, FGD3, FGFBP1,
FGFR3, FGFR4, FHDC1, FHOD1, FIRRM, FKBP1B, FLOT2, FLVCR1, FLVCR2, FMNL3, FN3KRP, FOLR2, FOXF1, FRAT2, FRZB, FSCN1, FSD1, FSIP1, FUBP1, FUCA1, FXYD3, FXYD6-FXYD2, FZD1, FZD2, FZD4,
G2E3, GABRE, GABRQ, GALK1, GALM, GALNT11, GALNT6, GAPDH, GAS2L3, GATD1, GBP2, GCDH, GDF11, GEN1, GFOD2, GFPT2, GGA2, GIGYF1, GJD3, GLB1L2, GLCE, GLIPR2, GLMP, GLUL, GLYAT,
GM2A, GMNN, GMPR, GMPR2, GNA14, GNAI1, GNAI2, GNB3, GNG2, GNPDA1, GNPTAB, GPC5, GPD1L, GPER1, GPR137B, GPR15, GPR161, GPRC5B, GPRIN3, GRIA3, GRIK4, GRIN2B, GRN, GSTA2, GSTA4,
GSTK1, GSTO1, GTF2B, GTF2I, GYS1, H3-3B, HADH, HADHA, HAT1, HBE1, HBG2, HCN3, HDAC1, HDAC10, HELLS, HERC5, HFE, HIBADH, HIBCH, HIC2, HLA-C, HLA-DQB2, HLA-DRA, HLA-DRB1, HMCES,
HMCN1, HMGB3, HMGCR, HMGCS1, HMGN5, HMSD, HNRNPA1, HNRNPA2B1, HNRNPH1, HNRNPH2, HNRNPM, HOXA13, HOXA5, HOXB13, HOXB6, HOXB7, HOXC13, HOXD11, HPCAL4, HPS3, HS6ST1, HSBP1, HSD11B2, HSD17B11, HSD17B4,
HSD17B7, HSD3B7, HSDL2, HSP90AA1, HSP90AB1, HSPA1B, HSPA2, HSPB1, HSPE1, HTR1B, HYAL2, ID2, ID3, IDH2, IDI1, IER5, IFIH1, IFIT1, IFNAR2, IFT122, IFT25, IFT56, IGF1R, IGSF9, IKBIP,
IKBKE, IL17RB, IL17RD, IL17RE, IL22RA1, IL27RA, ING4, INSIG1, INSR, INTS2, INTS8, IPO7, IQGAP1, IQSEC1, IRX3, ISCA2, ISYNA1, ITGA2B, ITGA9, ITGAE, ITGB3BP, ITGB8, ITM2C, ITPRID2, JCAD,
JKAMP, JUP, KANK2, KBTBD4, KBTBD7, KCNC3, KCNC4, KCNH2, KCNJ12, KCNMB4, KCNQ2, KCNS3, KCTD14, KCTD17, KDELR1, KDELR3, KDM1A, KDM2B, KHK, KIAA0930, KIF11, KIF12, KIF14, KIF18A, KIF20A,
KIF20B, KIF3C, KIFC1, KITLG, KLHDC3, KLHDC8B, KLHL13, KLHL17, KLHL22, KLHL25, KLHL7, KNL1, KNTC1, KREMEN1, KRT20, KRT37, KRT38, KRT71, KRT74, L2HGDH, LANCL1, LAPTM4B, LBR, LCN10, LCORL,
LDAF1, LDAH, LDB2, LDHA, LDHB, LDLR, LEMD3, LEO1, LGR4, LHFPL5, LINGO1, LIPG, LITAF, LLGL1, LLGL2, LMBR1, LMCD1, LOC102724428, LPAR1, LPCAT1, LPCAT2, LPCAT4, LPIN1, LPIN3, LRFN1,
LRIF1, LRIG1, LRP3, LRP5, LRRC20, LRRC3, LRRC45, LRRC8C, LSM3, LTA4H, LTBP1, LTC4S, LY6E, LYNX1, LYPD6, LYPLA2, LZTS1, MAGEB2, MAGED2, MAGED4, MAML2, MAP3K3, MAP3K8, MAPK3, MAPKBP1,
MAPRE2, MARCKSL1, MAST3, MATN2, MATR3, MBNL1, MBNL3, MBOAT2, MCCC2, MCM4, MDGA2, MDH1, MED12L, MED25, MED28, MED31, MEF2C, METAP1, METAP2, METTL3, MEX3B, MFAP2, MGAT5, MGST2, MGST3,
MICA, MICB, MICU1, MIER2, MINK1, MINPP1, MIS18BP1, MKI67, MLEC, MLKL, MMACHC, MMP7, MMS19, MN1, MNX1, MOB1A, MOSPD3, MOV10, MPG, MPP2, MPST, MPZL2, MRAP2, MRI1, MRPL14,
MRPL32, MRPS14, MRPS21, MSH2, MSH6, MSL1, MSRB1, MTAP, MTARC1, MTCH1, MTCL1, MTMR11, MTMR4, MTR, MTSS2, MUCL3, MVD, MVK, MXD3, MYCBP2, MYD88, MYH10, MYL6, MYL9, MYLK,
MYO1B, MYO6, MYO9B, MYOM3, MYORG, NAA16, NAA40, NAGA, NASP, NAT14, NAV1, NBEAL2, NBPF14, NBPF19, NBPF26, NCAPD2, NCAPG2, NDRG2, NDRG3, NDRG4, NDUFA2, NDUFA8, NDUFB3, NDUFB4, NDUFS5,
NES, NEURL1B, NFE2L3, NHERF1, NKD1, NLGN2, NLRP2, NLRP4, NME4, NME7, NMT2, NPAS4, NPAT, NPC2, NPEPPS, NPNT, NPPC, NPTN, NR5A2, NRARP, NRG2, NRGN, NRM, NSDHL, NSMCE2,
NT5DC2, NUDT17, NUDT2, NXPH4, NXT2, OAS3, OAT, OAZ1, OAZ2, OGDHL, OLFML2A, OLFML2B, OR2H2, OSBPL10, OSBPL7, OTUB1, OTULINL, P2RX7, P2RY2, P3H3, PABIR2, PABPN1, PACSIN1, PADI3, PAFAH1B3,
PAIP2, PALM3, PANK1, PANK4, PAPLN, PAPSS1, PAPSS2, PARD6G, PAXBP1, PBX1, PCCA, PCGF3, PCLAF, PCNA, PCSK9, PCYOX1, PDCL, PDE11A, PDE3B, PDE4B, PDGFRL, PDIA5, PDK2, PDK3, PDLIM5,
PDS5B, PEBP1, PECR, PEG10, PERP, PET100, PEX11B, PEX2, PFDN5, PFKFB4, PFKL, PFKM, PGAM4, PGGHG, PGK1, PGM2L1, PHF13, PHF20, PHF3, PHGDH, PHGR1, PHKA2, PHLDB1, PHLPP1, PHLPP2,
PIAS3, PIK3AP1, PIK3R3, PIP4K2B, PITRM1, PITX2, PKMYT1, PKN1, PKN3, PLA2G4A, PLAT, PLCB3, PLCE1, PLCG1, PLCG2, PLCH1, PLCL2, PLD2, PLEKHG3, PLEKHH1, PLEKHH2, PLEKHO1, PLOD2, PLS1, PLXNB1,
PLXND1, PM20D1, PMEL, PMP22, PNKD, PNKP, PNMA2, PNPLA3, PODXL, POLR1A, POMT2, POU2F1, POU3F1, PPARGC1B, PPFIA4, PPFIBP2, PPHLN1, PPIA, PPIL2, PPM1L, PPP1CC, PPP2R1B, PPP2R3A, PPP2R5D, PRAME,
PRCP, PRDX1, PRDX2, PRELID2, PRIM2, PRIMA1, PRKAR2B, PRKCD, PRKD2, PRMT7, PROB1, PROCR, PROM2, PRP4K, PSMA2, PSMA4, PSMB7, PSME1, PSRC1, PTCH1, PTCHD4, PTGES3, PTGFRN, PTK7, PTMA,
PTOV1, PTPN14, PTPRA, PTPRS, PTPRU, PWWP3A, PXYLP1, PYCR3, PYDC1, QARS1, RAB11A, RAB11FIP4, RAB26, RAB31, RAB33B, RAB3A, RAB3B, RAB3D, RAB40B, RAB8A, RAD54B, RAD9A, RALB, RALGDS, RAMP1,
RANBP17, RANBP2, RAPGEF5, RAPGEF6, RAPGEFL1, RASA3, RASAL1, RASEF, RASGEF1A, RASGRP2, RASSF2, RASSF3, RAVER2, RBBP4, RBBP7, RBBP9, RBM12, RBM12B, RBM38, RBM4B, RCAN3, RCBTB2, RCCD1, RECQL, REEP1,
REEP6, RET, RETSAT, RFX5, RGMA, RGS2, RHBDF2, RHBDL3, RHOBTB1, RHOU, RHOV, RIBC2, RIDA, RILPL2, RLF, RNASEH2C, RNASET2, RNF122, RNF138, RNF144A, RNF20, RNF43, RORA, RPGRIP1L, RPL17-C18orf32,
RPL7A, RPP25, RPP30, RPS3, RSBN1L, RTBDN, RTF1, RTKN2, RTN2, RTN4RL1, RTTN, RUSC1, S100A4, S100A5, S1PR5, SAC3D1, SACS, SAMM50, SBK1, SC5D, SCAMP5, SCARA3, SCD, SCD5, SCGB1D1,
SCN5A, SCNN1A, SCPEP1, SCRN2, SDC3, SDCBP, SDHA, SDHC, SELENOW, SEMA3F, SEMA3G, SEMA4D, SEMA4F, SEMA4G, SEMA6A, SEMA6B, SEPTIN3, SEPTIN4, SEPTIN6, SEPTIN8, SESN3, SESTD1, SF3B1, SFPQ, SFT2D2,
SFXN3, SGO2, SH2B1, SH3D19, SH3PXD2B, SH3RF2, SH3TC2, SHMT1, SHOC1, SHPK, SIX2, SIX3, SKI, SKP1, SLC16A10, SLC17A5, SLC1A3, SLC22A13, SLC22A31, SLC24A4, SLC25A1, SLC25A23, SLC25A3, SLC26A6, SLC27A3,
SLC29A3, SLC29A4, SLC2A12, SLC2A7, SLC30A10, SLC30A3, SLC35B2, SLC37A4, SLC39A10, SLC39A8, SLC44A1, SLC44A2, SLC4A8, SLC52A3, SLC5A3, SLC66A2, SLC6A16, SLC6A6, SLC71A1, SLC7A2, SLC7A8, SLCO4A1, SLIT2, SLPI, SMAD6,
SMAD9, SMARCA1, SMARCC2, SMARCD1, SMARCD2, SMC4, SMOX, SMTNL2, SMYD2, SNAI1, SNCA, SNED1, SNN, SNRNP70, SNRPD2, SNRPD3, SNRPF, SNTB2, SNX1, SOAT1, SOAT2, SOD1, SORL1, SOX10, SOX18,
SOX4, SPACA6, SPAG5, SPARC, SPATA13, SPATA33, SPC24, SPTLC2, SQLE, SREBF2, SRGAP2, SRPX, SRSF2, SSR2, SSTR5, ST14, ST3GAL5, ST3GAL6, ST6GAL1, ST6GALNAC2, STAG3, STARD4, STARD9, STAT6, STK17B,
STK39, STMN1, STMN3, STOM, STON2, STRIP2, SUGT1, SULT1A3, SUMO2, SUN2, SUOX, SV2B, SWAP70, SYNE2, SYNGR1, SYNM, SYTL2, TAF6L, TAGLN2, TANK, TAOK2, TAPBP, TBC1D1, TBC1D10A, TBC1D16,
TBCD, TBX3, TCAF2, TCEAL8, TCERG1, TCF7L2, TCTN2, TEAD2, TECR, TERT, TET1, TFAP2A, TFDP2, TFEC, TGFBR3, THRA, TIMP2, TIMP3, TIPE1, TK1, TLE5, TLR3, TMCO6, TMEM131L, TMEM132B,
TMEM135, TMEM14A, TMEM164, TMEM170B, TMEM177, TMEM63A, TMEM64, TMEM89, TMEM92, TMEM94, TMEM97, TMEM98, TMPRSS11B, TMSB15B, TMT1A, TMT1B, TNFAIP8, TNFRSF13C, TNS1, TNS3, TNS4, TOP2A, TP53I11, TP73, TPBG,
TPGS2, TPM3, TRAFD1, TRAPPC1, TRERF1, TRIB1, TRIM21, TRIM3, TRIM5, TRIM6-TRIM34, TRIP10, TRPV1, TSEN54, TSFM, TSPAN13, TSPAN3, TSPAN6, TSPO, TTC21B, TTK, TTPA, TTYH2, TUBA1A, TUBB, TUBB4A,
TWSG1, TXNDC16, TYK2, TYRO3, UBA1, UBAP2, UBASH3B, UBB, UBE2L6, UBE2O, UBE3D, UBE4B, UGP2, UGT8, UNC45A, UNC93B1, UQCR10, UQCRB, UQCRC2, UQCRH, UROD, UXT, VAMP1, VAMP3, VANGL1,
VASH1, VASH2, VAT1, VCL, VIPR1, VPS33B, VPS37D, VPS41, VPS72, VRK3, VSIG10L, VWA1, WDFY1, WDR54, WDR90, WDR91, WNT11, WNT16, XRN2, YBX2, ZBED1, ZC4H2, ZDHHC12, ZDHHC20, ZDHHC3,
ZDHHC8, ZFP36L2, ZFTA, ZFYVE21, ZKSCAN4, ZMYM3, ZMYND15, ZNF107, ZNF154, ZNF169, ZNF207, ZNF280A, ZNF367, ZNF395, ZNF440, ZNF443, ZNF480, ZNF488, ZNF512, ZNF519, ZNF618, ZNF652, ZNF671, ZNF676, ZNF687,
ZNF695, ZNF704, ZNF738, ZNF74, ZNF765, ZNF80, ZNHIT1, ZNRF3, ZYG11A, ZYG11B

Down-regulated or lower (616):
PSPH, PPP2CB, OSGIN1, R3HDM4, GCH1, SLC35B3, MARS1, STX5, RNF19A, PIP4K2A, ERC2, HYOU1, AIDA, BEST1, SNX9, ZCCHC8, TXNRD1, SLC1A5, USP25, SHOC2, COA4, HERPUD1, SELENOS, DFFA, XBP1,
PYGL, PCDHB16, SOX12, MLPH, POLR3C, VGF, SDSL, STK40, RHOB, SLC7A1, HIF1A, BICD1, MEF2A, HOXD8, FGF19, LRRC8D, WARS1, TRIM16, H1-0, NTSR1, TXNL1, NAA35, GOLPH3, PVR, LZIC,
IFRD1, JUND, MRPS5, GADD45A, OSGIN2, TMED10, NIT1, ADO, BECN1, CTNNA1, STAMBPL1, LARS1, GLIS3, KRTCAP2, FAM107B, WASL, LARP1B, NT5C2, ATP2C2, ELAC1, DCTN4, AREG, NQO1, ZBTB21, VEGFA,
COMMD2, CLCF1, SLC48A1, SSR1, CCSER2, ALCAM, ART3, AMZ2, ATF6, KIF5B, CSGALNACT2, VASP, KCTD15, GHITM, PICALM, EIF2S2, ZNF697, CEBPG, TRIOBP, ADAM17, THAP5, TFPT, RAB3IP, ZZZ3, KRT86,
DDX5, TMEM167A, ATF3, CCNI, LSM14A, TRIB3, TMEM242, PMS2, AIG1, RAB10, CALU, CNTFR, TAPT1, CDCP1, KLF5, ALKBH3, ALKBH8, PRELID3B, GUF1, PRNP, AKAP12, PARP6, SNAPC1, ZPR1, KRCC1,
HRNR, RNF146, VCF1, ESRP1, U2AF1L4, SERINC3, KLF3, THSD4, PCM1, SRSF8, IER3, HTRA3, USP53, EFCC1, NANS, TMBIM4, SMARCA2, HEATR6, TUBE1, HINT2, TAB3, PMAIP1, KLF4, KDM4A, YIPF3,
QTMAN, TWF1, PFN2, SPAG7, ACAD11, TNFRSF10B, ZFAND3, NGRN, PQBP1, SENP6, LRATD2, VEZF1, CRK, TMEM185B, RBM7, KRT80, TPM4, DNTTIP1, ZKSCAN2, QKI, KLC3, DLG1, ARL8B, DCLK1, RPF2,
AARS1, SMURF2, TOM1L1, SGMS1, UQCC2, FAM220A, ATP6AP2, ANAPC16, MPZL3, ARTN, PPM1A, GOLT1B, RUNX1, TAF13, AKIRIN2, TRIM44, FTH1, RTCA, HINT3, PFDN2, STK24, MED10, SPRR2D, PTPDC1, FOXO3,
RPS18, SEC11C, UTP11, ZBTB38, SLC7A5, KDM7A, ZNF674, TMEM167B, RNF14, TADA2B, TAX1BP1, EIF1, GPT2, SCYL2, CLIP4, BLOC1S5, TBC1D5, METTL6, WHR1, ZNHIT6, ERN1, UBLCP1, MKNK2, CAMK2A, DDR2,
SLC1A4, PNMA1, GDNF, GTPBP2, EPS15, EIF4EBP1, GSE1, DUSP16, LRRC41, ZNF800, DMKN, INPP1, GRB10, TRIP4, SCFD1, GPCPD1, TFG, RAMAC, CCDC50, SLC7A11, EAF1, VPS37A, RAB5A, HSPA5, SH3KBP1,
ZNF783, LONP1, HSPA9, HAX1, AGFG1, CBX4, SH3GLB1, AATF, FAM177A1, TMEM43, LIF, RIPOR2, CSNK2A2, SERP1, ROCK2, ZNF770, KLF6, OCIAD1, FLNB, ZMPSTE24, GTF2H1, NIBAN1, RELB, SMOX, ANXA1,
CCDC174, MMGT1, ZNHIT2, AK6, SFSWAP, HBEGF, NECAP1, SPTBN2, FGF13, RAB21, ELL2, FUT3, KLF2, DNAJB9, NFE2L1, NAMPT, SGPL1, MCFD2, RIOX2, FAM181B, TMEM267, DUSP8, DCP1A, THAP6, CDC42EP3,
CMC4, BCL2L11, MAP10, CANX, SELENOK, TSG101, CHMP4B, SESN2, OSBPL6, MKKS, AKIP1, TMED4, THEM4, GDAP1, PLAU, TTL, DUSP12, SDC4, KLK8, IQCB1, SEL1L3, IRF2BP2, CLIP1, BLZF1, MSL3B,
IL20RB, ZFAND2A, NSMCE1, ZNF22, C2orf42, PKIB, KDM4C, TGFA, MED8, SRXN1, CFAP263, KDM6B, PACC1, RPRD1A, MTMR6, SLC6A9, PRICKLE1, GNPNAT1, ISCU, HKDC1, RAB6A, ZNF664, SERPINB8, SLC22A15, ATAD1,
KLC1, UBE2J1, KLHL2, ERLIN2, CES2, PRG2, ATG101, SLC3A2, TMEM192, NT5E, RAB12, TMEM33, CFAP73, SEPHS2, RGS16, XPOT, CFAP92, DDIT4, ANXA3, CREM, ERRFI1, ARK2N, ZNF623, ETV5, PCDH20,
SDE2, ZPLD1, IFNGR2, TSEN15, NEK1, KLK10, PHLDA2, MFF, SLTM, RIOK3, SERPINE1, NFIL3, SSR3, BCAS2, RRP12, ANKRD11, WAC, IZUMO1, STC2, ACBD3, DUSP5, JMY, AVL9, GDF15, SOWAHC,
FAM204A, CDK13, USP47, P4HB, TMEM230, HMOX1, JUN, BTBD10, NFE2L2, MICAL2, GPAT3, SETD7, ICA1L, DUS4L-BCAP29, RAB11FIP2, NR3C1, RBM18, HSPA13, CREB1, CYP4V2, PHC2, FLYWCH1, PPP1R15A, ST7L, DYM,
ZBED11, GOLT1A, L3HYPDH, ZC3H14, CSNK1A1, TPM1, INHBE, UNC50, SLFN5, DDIT3, CLCN3, TRAPPC6B, NDUFAF4, ZFAND1, RUSF1, PIP5KL1, FYN, LTAP1, ARRDC4, SRP19, TCEA1, PDGFA, CEBPB, RNF187, POLR2M,
OSTC, MAP1LC3B, LRRFIP2, TBL1XR1, NVL, CLINT1, RBCK1, ATXN2L, AZIN2, TES, CD55, VPS37B, CHMP4C, MID2, CSTA, TMED2, SLC35F6, KPNA4, ABLIM2, DUSP4, PPP1R11, CDC73, GADD45B, BRD4, LRIF1,
TPD52L1, SMIM26, CLDN7, GARS1, RFK, PAFAH2, SLC38A2, BCAP29, HOXB9, UBE2R2, WNT9B, KLF9, SAMD4A, BSPRY, FYRD1, GNG12, CHAC1, MAP2K5, NQO2, ABHD13, CFAP97, ITGB1, RNF103-CHMP3, ZSCAN26, PPM1M,
TSPYL5, NUPR1, CCNP, CTBP2, HMGA1, RNF6, FHL2, B3GALNT1, MEX3C, TERF2IP, SWI5, MAFF, EREG, SBDS, ABITRAM, C8orf33, PPAN-P2RY11, C6orf141, RYBP, CCNY, SMIM15, ITGA3, PYGB, CCDC90B, CTSL,
EHD2, AP4S1, CLBA1, PTGS2, SMPX, TFE3, GCC1, RABL3, ADM2, DYNC1I2, KLK6, CCDC71L, SLC38A1, EFL1, LGR6, TMEM268, SNRNP27, ZNF469, WDR26, PYCR1, RNF41, BCL9L, BAIAP2L1, NDUFS4, MTHFD2,
TIPRL, ZNG1A, SLC9D1, TBC1D19, MAP3K2, SLC39A14, TRIM8, BEX2, MOCOS, CCDC25, UPP1, SIPA1L2, HLCS, NRBF2, SH2B3, CLDN15, ZNG1E, GCLM, KLHDC2, HPCAL1, TRNP1, MAPK6, MINDY3, GCLC, ARHGEF2,
LURAP1L, PDGFB, FOSL2, MEF2D, PLA2G12A, UFM1, SF3B6, WWC2, ZHX1, DNAJB11, KCNK3, PTPN11, GLRX2, MAX, FUT1, SARS1, SLC30A1, ZFR, MID1IP1, HOMER1, SLC9A1, RPS12, SLC20A1, TECPR1, PRKAR1A,
PSAT1, XRRA1, BLOC1S2, CAB39, COBLL1, AOC2, CA13, SPIRE1, TNFRSF1A, RFFL, SPNS1, ZNF768, KRTAP5-1, CMIP, BMAL1, CD22

Study: GSE157894
